Organism: Mus musculus
Source: Enrichr library RNAseq Automatic GEO Signatures Mouse
Set type: genes differentially expressed between conditions of a GEO RNA-seq study

Up-regulated or higher (250):
Aagab, Acat1, Aco2, Actl6a, Actr1b, Adgrl3, Aen, Aga, Agt, Aktip, Aldh4a1, Alkbh1, Anxa6, Anxa7, Hap1, Arrdc4, Asph, Atmin, Atp2b2, Atp5f1e, Atp5if1, Atp5mc2, Atp5mf, Atp5mg, Atp5mk,
Atp5pd, Atp6ap1, Atp6ap2, Bmp1, Bola2, Bpgm, Bsg, Cacybp, Calm2, Calr, Ccnd2, Ccng1, Cd2, Cdr2, Chga, Chgb, Chid1, Chordc1, Cldn4, Cltrn, Copb2, Cops5, Cpe, Cryba2, Scp2,
Cyfip2, Dapl1, Dbpht2, Dcaf13, Ddc, Ddx1, Ddx24, Dglucy, Dynlt1b, Ece2, Edem2, Eef1a2, Eif2s1, Eif3k, Emc2, Erlec1, Exoc4, Exosc9, Fam234a, Foxn2, Gale, Galns, Gc, Gca, Gcg,
Gfra3, Gm15542, Gm29216, Gmds, Gna12, Gnas, Golm1, Gpd1, Gpr119, Gpx3, H2bc4, Hapln1, Heatr5b, Hid1, Higd1a, Hmgcll1, Hmgn3, Hspa4, Hspa5, Hspb8, Hyou1, Ibtk, Ide, Ids, Ifih1,
Ift20, Inpp5f, Irx1, Itm2b, Ivd, Kcnk1, Kcnq2, Kl, Klhl7, Lamc2, Lap3, Lgals3bp, Lgi2, Lhfpl2, Lman1, Lrp11, Lsr, Maged1, Maged2, Manf, Mblac2, Mdh1, Mdh2, Mims2, Mmp24,
Mogs, Morf4l2, Mpp2, Mrpl57, Mrps28, mt-Co3, Myh14, Nat10, Nbdy, Ndufa1, Ndufa12, Ndufa13, Ndufa2, Ndufa9, Ndufb8, Ndufs2, Ndufv2, Ndufv3, Nhsl3, Nol6, Nucb2, Nxph1, Ost4, Ostc, Oxtr,
P4ha2, Pak3, Pam, Pbxip1, Pcbd1, Pcyox1, Pdap1, Pdia4, Pdia6, Pdk4, Peg10, Pgk1, Pik3r3, Pnma8a, Poglut1, Rbp4, Pomgnt2, Pon3, Ppa1, Ppat, Prepl, Prkcsh, Prxl2a, Psmb7, Psmc4,
Psmc5, Ptprn, Pycr2, Qsox1, Rab3il1, Rangap1, Rexo2, Rnf128, Rnf130, Rpa1, Rpe, Rpl36-ps12, Rpn1, Rragb, Rspo4, Sar1b, Scg2, Scg3, Sdhb, Sec11c, Sec61b, Selenop, Selenos, Serpina7, Serpine2,
Sertad4b, Sesn3, Shisal1, Shoc2, Skp1, Slc25a15, Slc25a39, Slc25a53, Slc27a2, Slc35b1, Slc36a4, Slc38a5, Slc4a3, Smarca1, Smc4, Smdt1, Smim22, Spc25, Spcs3, Sphkap, Spint2, Srsf2, Ssr2, Ssr4, Stip1,
Sult4a1, Surf4, Syndig1l, Syngr2, Synpr, Sytl2, Tma7, Tmbim4, Tmed3, Tmed9, Tmem14c, Tmod2, Tmsb15b2, Tmsb15l, Trabd, Ttr, Tvp23b, Uba1, Uros, Usp20, Vcp, Vgf, Zcchc18, Zmat3, Zwint

Down-regulated or lower (250):
1700025G04Rik, Abca1, Abca8a, Ace, Acvrl1, Adamts10, Adamtsl2, Adcy1, Adgrl2, Adgrl4, Agrn, Als2cl, Ankrd44, Anxa2, Apold1, Aqp1, Arap3, Arhgap31, Arhgef15, Atp11c, Atxn1, B4galt1, Bcl9, C1s1, Calcrl,
Camk2n1, Cavin1, Ccn1, Ccn2, Cd300lg, Cdh5, Cep120, Cfap43, Cfh, Cilp, Cnot12, Col13a1, Col14a1, Col15a1, Col1a1, Col4a3, Col5a1, Col5a3, Col6a1, Col6a2, Col6a3, Csf1, Ctdsp2, Ctss, Cttnbp2nl,
Dcn, Ddr2, Dlc1, Dysf, Ednrb, Egfl7, Egr1, Ehd2, Eln, Emcn, Emp1, Eng, Entpd1, Epb41l2, Epha7, Erg, Esam, Esm1, Ets1, Exoc3l2, F2r, Fat4, Fbn1, Fgb, Fgd5,
Fmnl3, Fmo2, Fos, Fosb, Fstl1, Fzd4, Galnt15, Gbp9, Gimap4, Gja1, Gm28438, Gpc6, Gpihbp1, Gvin4, H2-Aa, H2-Ab1, H2-Eb1, Hecw2, Hip1, Hmcn2, Hspg2, Icam1, Id1, Ier2, Ifit1,
Ifit2, Igf1r, Igfbp7, Iigp1, Il13ra1, Inhbb, Insr, Irf9, Itga1, Itga6, Itih5, Itpkb, Itpr2, Itpripl2, Jade2, Jag1, Jak3, Jam2, Jcad, Jun, Kalrn, Kdr, Kit, Kitl, Klf9,
Klhl24, Klhl5, Lama3, Lama4, Lamb1, Lamb2, Lats2, Lgr4, Lrp1, Ltbp1, Ltbp4, Ly6a, Ly6c1, Lyn, Mafb, Map3k6, Mcam, Mcc, Mcf2l, Mfge8, Mgll, Mideas, Mmrn2, Mpeg1, Mt1,
Mt2, Mthfd2, Mturn, Myo18a, Myo1b, Ndrg1, Neurl3, Nfib, Nid2, Npas4, Nr4a1, Nrp1, Nrp2, Olfm1, Id3, Pakap, Pard3, Pcdh17, Pdgfra, Piezo2, Pla2r1, Plat, Plce1, Plekhg2, Plekhg3,
Plpp3, Plvap, Plxnd1, Postn, Ppm1k, Prex2, Prkch, Prkd3, Pros1, Ptprb, Ptprm, Tns1, Qki, Rai14, Rapgef5, Rassf2, Relb, Rflnb, Rgcc, Rgs1, Rin2, Zfp36, Robo4, S1pr1, Scn7a,
Sema7a, Serpina3n, Sez6l, Sgk1, Sgms1, Sh3pxd2a, Shank3, Shroom4, Skil, Slc2a3, Slc30a1, Slc43a3, Slc60a1, Slc7a1, Slc7a5, Sorcs2, Xdh, Sparc, Srgap3, St8sia4, Stab1, Stard9, Stat6, Sv2b, Svep1,
Syne2, Tcf4, Tek, Tet3, Tgfbr2, Tgfbr3, Thbd, Tie1, Tle3, Tmcc3, Tmem140, Tnfaip2, Tns2, Tnxb, Lcp1, Trim12a, Tspan12, Vim, Wnt4, Wwc2, Wwtr1, Ypel4, Zbtb16, Zeb2, Zfhx3

Gene list: Transcriptomes Enriched Islet Alpha GSE90116 1
Study: GSE90116
